CRCGN015_HEPG2_48H:I08
Homo sapiens, Harmonizome dataset Carcinogenome Chemical Perturbation Carcinogenicity Signatures

phenformin 33.49 um perturbation at 48 h in HEPG2 (Carcinogenome)

Set type: small molecule perturbation
Association: gene-small molecule perturbation associations by differential expression of gene following small molecule perturbation
Measurement: gene expression by L1000 assay

Increased expression (100):
CD8A AARS1 SCRN1 TMEM50A AKT1 CARS1 POLG2 YARS1 SNCA KCNK1 FHL2 TRIB1 FPGS TSPAN4 SMIM40 SLC27A3 SH2D2A SRC ZFP36 IL32 IL2RB RALB GARS1 TRAPPC3 VAT1
RIC8A MVP NARS1 NANOS3 GLRX DRAP1 KLRC4-KLRK1 SLC12A7 STUB1 TPST2 REXO2 SNX6 CEP170B ITGB5 INPP1 PYGB IGF2R ASNS VGLL4 TMEM80 VASP ATP6V1F ITFG1 IFITM3 SQSTM1
PSMC5 EFHD1 TLCD3A DENND2B DNM1 RAB27A TACC2 HEBP1 SLC3A2 CAMK1 TATDN2 BLVRA DBN1 GIPC1 GPX4 TRIM37 ITGAL ATP8A2 PSMD2 TIMP2 GSDME GTF2IRD1 DUSP5 ATP6V1E1 LAP3
SLC25A4 P2RX4 MOSPD3 STAT6 ACOT9 WARS1 ACO2 DEAF1 CD151 TALDO1 NDUFA10 H2BC21 GSAP GSR ALOX5AP CCDC169-SOHLH2 OGDH DUSP6 RAB5C RPS6KA4 SLC7A5 ACTA1 CST7 MYH9 CYFIP1

Decreased expression (135):
- PSMD10 (proteasome 26S subunit, non-ATPase 10)
- CETN3 (centrin 3)
- PGRMC1 (progesterone receptor membrane component 1)
- KIF20A (kinesin family member 20A)
- OIP5 (Opa interacting protein 5)
- ISOC1 (isochorismatase domain containing 1)
- PECR (peroxisomal trans-2-enoyl-CoA reductase)
- SESN1 (sestrin 1)
- RPA3 (replication protein A3)
- LBR (lamin B receptor)
- LSM5 (LSM5 homolog, U6 small nuclear RNA and mRNA degradation associated)
- CRK (CRK proto-oncogene, adaptor protein)
- MORC4 (MORC family CW-type zinc finger 4)
- NME6 (NME/NM23 nucleoside diphosphate kinase 6)
- KHDC4 (KH domain containing 4, pre-mRNA splicing factor)
- SPC25 (SPC25 component of NDC80 kinetochore complex)
- SPAG5 (sperm associated antigen 5)
- CENPE (centromere protein E)
- PLK1 (polo like kinase 1)
- FAM53C (family with sequence similarity 53 member C)
- TPGS1 (tubulin polyglutamylase complex subunit 1)
- EPM2AIP1 (EPM2A interacting protein 1)
- SORL1 (sortilin related receptor 1)
- SPDL1 (spindle apparatus coiled-coil protein 1)
- TSPYL5 (TSPY like 5)
- GCA (grancalcin)
- HMOX1 (heme oxygenase 1)
- TRAIP (TRAF interacting protein)
- MIS12 (MIS12 kinetochore complex component)
- SS18L2 (SS18 like 2)
- CDC25C (cell division cycle 25C)
- DDB2 (damage specific DNA binding protein 2)
- MAD2L1 (mitotic arrest deficient 2 like 1)
- UBE4A (ubiquitination factor E4A)
- CDC23 (cell division cycle 23)
- HADH (hydroxyacyl-CoA dehydrogenase)
- FHIT (fragile histidine triad diadenosine triphosphatase)
- KIF11 (kinesin family member 11)
- HJURP (Holliday junction recognition protein)
- CSF3R (colony stimulating factor 3 receptor)
- TK1 (thymidine kinase 1)
- PCNP (PEST proteolytic signal containing nuclear protein)
- WDR73 (WD repeat domain 73)
- SMNDC1 (survival motor neuron domain containing 1)
- TP53RK (TP53 regulating kinase)
- ZNF14 (zinc finger protein 14)
- GIN1 (gypsy retrotransposon integrase 1)
- MED7 (mediator complex subunit 7)
- ERI2 (ERI1 exoribonuclease family member 2)
- PARPBP (PARP1 binding protein)
- NLRP4 (NLR family pyrin domain containing 4)
- MNS1 (meiosis specific nuclear structural 1)
- PURA (purine rich element binding protein A)
- PPIH (peptidylprolyl isomerase H)
- BIRC5 (baculoviral IAP repeat containing 5)
- GEMIN6 (gem nuclear organelle associated protein 6)
- TMEM39A (transmembrane protein 39A)
- FDFT1 (farnesyl-diphosphate farnesyltransferase 1)
- CASP8AP2 (caspase 8 associated protein 2)
- LAMTOR3 (late endosomal/lysosomal adaptor, MAPK and MTOR activator 3)
- ZNF200 (zinc finger protein 200)
- ANKRD49 (ankyrin repeat domain 49)
- RIDA (reactive intermediate imine deaminase A)
- UBR7 (ubiquitin protein ligase E3 component n-recognin 7)
- DERL2 (derlin 2)
- STIL (STIL centriolar assembly protein)
- ARCN1 (archain 1 coat protein complex I subunit delta)
- KIF14 (kinesin family member 14)
- AURKB (aurora kinase B)
- MCM10 (minichromosome maintenance 10 replication initiation factor)
- GID8 (GID complex subunit 8 homolog)
- SMC3 (structural maintenance of chromosomes 3)
- COX7B (cytochrome c oxidase subunit 7B)
- METTL18 (methyltransferase 18, RPL3 N3(tau)-histidine)
- HMGCS1 (3-hydroxy-3-methylglutaryl-CoA synthase 1)
- LSM6 (LSM6 homolog, U6 small nuclear RNA and mRNA degradation associated)
- MTFR1 (mitochondrial fission regulator 1)
- ENY2 (ENY2 transcription and export complex 2 subunit)
- REXO5 (RNA exonuclease 5)
- ATAD2 (ATPase family AAA domain containing 2)
- TAF5 (TATA-box binding protein associated factor 5)
- SKA1 (spindle and kinetochore associated complex subunit 1)
- UIMC1 (ubiquitin interaction motif containing 1)
- TRMT13 (tRNA methyltransferase 13)
- PRPS2 (phosphoribosyl pyrophosphate synthetase 2)
- CENPI (centromere protein I)
- ITGB3BP (integrin subunit beta 3 binding protein)
- IGFBP7 (insulin like growth factor binding protein 7)
- ASPM (assembly factor for spindle microtubules)
- THAP11 (THAP domain containing 11)
- FAM13B (family with sequence similarity 13 member B)
- RCC1 (regulator of chromosome condensation 1)
- E2F8 (E2F transcription factor 8)
- FEN1 (flap structure-specific endonuclease 1)
- FIRRM (FIGNL1 interacting regulator of recombination and mitosis)
- KIFBP (kinesin family binding protein)
- FANCI (FA complementation group I)
- ASF1B (anti-silencing function 1B histone chaperone)
- DYRK4 (dual specificity tyrosine phosphorylation regulated kinase 4)
- APIP (APAF1 interacting protein)
- NEK2 (NIMA related kinase 2)
- MED28 (mediator complex subunit 28)
- SCYL3 (SCY1 like pseudokinase 3)
- HSD17B7 (hydroxysteroid 17-beta dehydrogenase 7)
- ZBED8 (zinc finger BED-type containing 8)
- AUNIP (aurora kinase A and ninein interacting protein)
- UBE2E1 (ubiquitin conjugating enzyme E2 E1)
- SNRPB2 (small nuclear ribonucleoprotein polypeptide B2)
- KRT85 (keratin 85)
- KLK11 (kallikrein related peptidase 11)
- FGF18 (fibroblast growth factor 18)
- CDT1 (chromatin licensing and DNA replication factor 1)
- HMGCR (3-hydroxy-3-methylglutaryl-CoA reductase)
- KIF18A (kinesin family member 18A)
- CDKN3 (cyclin dependent kinase inhibitor 3)
- CDKN1B (cyclin dependent kinase inhibitor 1B)
- DTD1 (D-aminoacyl-tRNA deacylase 1)
- RBMX2 (RNA binding motif protein X-linked 2)
- AP1G1 (adaptor related protein complex 1 subunit gamma 1)
- SOAT2 (sterol O-acyltransferase 2)
- NFRKB (nuclear factor related to kappaB binding protein)
- NKIRAS2 (NFKB inhibitor interacting Ras like 2)
- CCNA2 (cyclin A2)
- ECH1 (enoyl-CoA hydratase 1)
- COX7C (cytochrome c oxidase subunit 7C)
- TMED3 (transmembrane p24 trafficking protein 3)
- POLK (DNA polymerase kappa)
- IDH2 (isocitrate dehydrogenase (NADP(+)) 2)
- NAA16 (N-alpha-acetyltransferase 16, NatA auxiliary subunit)
- RSL1D1 (ribosomal L1 domain containing 1)
- TTK (TTK protein kinase)
- ZNF267 (zinc finger protein 267)
- LYRM1 (LYR motif containing 1)
- CCNB2 (cyclin B2)
- ARID4A (AT-rich interaction domain 4A)
